Gene set: CPC006 MCF7 6H-niguldipine hydrochloride-10.0
Species: Homo sapiens
Database: Enrichr library LINCS L1000 Chem Pert
Set type: genes differentially expressed after treatment with a drug or compound
Resource: https://clue.io/

Up-regulated or higher (31):
TRIM13, SMNDC1, POU3F2, ASRGL1, SLC1A4, SLC27A3, APBA1, GULP1, NOTCH1, ERG, CCL25, CBLL1, PTK2B, ARIH1, GYG2, BCAT2, FLJ42627, BHLHE40, CYP2W1, ATP1A1, C5, GRID2, ARHGAP35, CDHR1, FOXM1,
CPS1, CRBN, ADH5, FBXL12, DMWD, EPN2

Down-regulated or lower (5):
- AGL (amylo-alpha-1,6-glucosidase and 4-alpha-glucanotransferase)
- APOOL (apolipoprotein O like)
- ICAM3 (intercellular adhesion molecule 3)
- KIF14 (kinesin family member 14)
- NIPSNAP2 (nipsnap homolog 2)
